Gene list: LJP005 MDAMB231 24H-dovitinib-10
Species: Homo sapiens
Database: Enrichr library LINCS L1000 Chem Pert
Set type: genes differentially expressed after treatment with a drug or compound
Resource: https://clue.io/

Up-regulated or higher (19):
- JUND (JunD proto-oncogene, AP-1 transcription factor subunit)
- ISG20 (interferon stimulated exonuclease gene 20)
- MMP3 (matrix metallopeptidase 3)
- RGCC (regulator of cell cycle)
- CDIPT (CDP-diacylglycerol--inositol 3-phosphatidyltransferase)
- POU2AF1 (POU class 2 homeobox associating factor 1)
- IFITM1 (interferon induced transmembrane protein 1)
- CD55 (CD55 molecule (Cromer blood group))
- NSG1 (neuronal vesicle trafficking associated 1)
- DRAM1 (DNA damage regulated autophagy modulator 1)
- SPON1 (spondin 1)
- FILIP1L (filamin A interacting protein 1 like)
- CD81 (CD81 molecule)
- RASGRP1 (RAS guanyl releasing protein 1)
- CD52 (CD52 molecule)
- SCNN1A (sodium channel epithelial 1 subunit alpha)
- TUBB2B (tubulin beta 2B class IIb)
- ASS1 (argininosuccinate synthase 1)
- MSMO1 (methylsterol monooxygenase 1)

Down-regulated or lower (31):
ADD3, AKR1C3, AURKB, BNIP3, CCNA2, CKLF, CSE1L, CXCR4, DKK1, DPYSL2, GALC, KIF20A, KRT19, LIG1, LTF, LYPLA1, MCM3, MCM5, MELK, NNT, NRCAM, PCNA, PLOD2, POLE2, RASA1,
REEP1, RRM2, SLC20A1, SRPX, TMEM14A, TMPO
